Organism: Homo sapiens
Source: Harmonizome dataset LINCS L1000 CMAP Signatures of Differentially Expressed Genes for Small Molecules
Set type: small molecule perturbation
Association: gene-small molecule associations by differential expression of gene following small molecule perturbation
Measurement: gene expression by L1000 assay

Increased expression (47):
- IDO1 (indoleamine 2,3-dioxygenase 1)
- RAB31 (RAB31, member RAS oncogene family)
- 1060P11.3
- VEGFA (vascular endothelial growth factor A)
- RBKS (ribokinase)
- CADM1 (cell adhesion molecule 1)
- TXNIP (thioredoxin interacting protein)
- TBC1D4 (TBC1 domain family member 4)
- RGS2 (regulator of G protein signaling 2)
- FAM117A (family with sequence similarity 117 member A)
- ZKSCAN1 (zinc finger with KRAB and SCAN domains 1)
- PEG3 (paternally expressed 3)
- NR4A2 (nuclear receptor subfamily 4 group A member 2)
- NCAM1 (neural cell adhesion molecule 1)
- TIAM1 (TIAM Rac1 associated GEF 1)
- IGFBP5 (insulin like growth factor binding protein 5)
- LMO3 (LIM domain only 3)
- S100A10 (S100 calcium binding protein A10)
- BTG1 (BTG anti-proliferation factor 1)
- NECTIN3 (nectin cell adhesion molecule 3)
- CELF2 (CUGBP Elav-like family member 2)
- PLAT (plasminogen activator, tissue type)
- SLC7A11 (solute carrier family 7 member 11)
- SCYL3 (SCY1 like pseudokinase 3)
- MAP1B (microtubule associated protein 1B)
- CEP15 (centrosomal protein 15)
- TPSB2 (tryptase beta 2)
- VCAN (versican)
- WSB1 (WD repeat and SOCS box containing 1)
- HOXD1 (homeobox D1)
- ABCC3 (ATP binding cassette subfamily C member 3)
- BEX1 (brain expressed X-linked 1)
- EPS8 (EGFR pathway substrate 8, signaling adaptor)
- KANK1 (KN motif and ankyrin repeat domains 1)
- NUPR1 (nuclear protein 1, transcriptional regulator)
- TPSAB1 (tryptase alpha/beta 1)
- SLC16A6 (solute carrier family 16 member 6)
- EDNRB (endothelin receptor type B)
- ITGB1BP1 (integrin subunit beta 1 binding protein 1)
- HNMT (histamine N-methyltransferase)
- RBPJ (recombination signal binding protein for immunoglobulin kappa J region)
- PCK2 (phosphoenolpyruvate carboxykinase 2, mitochondrial)
- SFRP1 (secreted frizzled related protein 1)
- CBX1 (chromobox 1)
- PSAT1 (phosphoserine aminotransferase 1)
- TMSB15A (thymosin beta 15A)
- SERPINA5 (serpin family A member 5)

Decreased expression (32):
ADA ADM ANXA1 ARPP19 ASAP2 C2CD2 CCND2 CYBB DLD DNTT EMP1 GAL GJA1 GRWD1 HBB JAG1 KLK10 KRT17 MAFB MAGEA3 MAGEA6 ME1 MEOX2 MMP9 MN1
NR2F2 PITX1 PPBP RRM2 SORBS3 SUB1 TACSTD2

Gene set: BRD-K22546959_N-(4-(4-chloro-6-(3-methyl-1H-pyrazol-5-ylamino)pyrimidin-2-ylthio)phenyl)cyclopropanecarboxamide CT-07_A549_6.0_h_10.0_um
